Organism: Homo sapiens
Source: Enrichr library LINCS L1000 Chem Pert
Set type: genes differentially expressed after treatment with a drug or compound
Resource: https://clue.io/

Up-regulated or higher (33):
LOXL1 ALDOB AP2S1 ERGIC3 BNC2 HNRNPM METTL4 ABCA1 PTK2B SYNGR3 CASKIN2 ALDH18A1 KCND3 APBB2 LOC100170939 CD81 CDH3 NOC2L FOXC2 RPAP1 DICER1 CDK6 BAZ2A B4GALT1 EP300
MBNL2 SOX11 SH3BP5 CLN3 GNAI2 ANKRD12 APEH POLD4

Down-regulated or lower (15):
- APMAP (adipocyte plasma membrane associated protein)
- ASS1 (argininosuccinate synthase 1)
- BZW1 (basic leucine zipper and W2 domains 1)
- CASP6 (caspase 6)
- CDC14B (cell division cycle 14B)
- COCH (cochlin)
- ID2 (inhibitor of DNA binding 2)
- IGSF3 (immunoglobulin superfamily member 3)
- LDAH (lipid droplet associated hydrolase)
- MYBL2 (MYB proto-oncogene like 2)
- NR4A3 (nuclear receptor subfamily 4 group A member 3)
- NRP1 (neuropilin 1)
- NTRK2 (neurotrophic receptor tyrosine kinase 2)
- PDE4DIP (phosphodiesterase 4D interacting protein)
- ZNF451 (zinc finger protein 451)

Gene list: CPC017 MCF7 6H-bcl-2 inhibitor-10.0
